AURKA knockdown 96h A549
Homo sapiens, Enrichr library L1000 Kinase and GPCR Perturbations

Set type: genes differentially expressed after knockdown, knockout, mutation or overexpression of the named gene
Resource: https://clue.io/

Up-regulated or higher (300):
AAK1, AARS1, ABTB2, ACTA2, ADAM30, ADAMTS20, ADCY9, ADGRB1, ADRA1A, AGAP2, AKAP13, AKAP6, ALLC, ANTXR1, AP5Z1, APC2, ARHGAP1, ARHGEF12, ASIC3, ATF7IP, ATRX, B3GALT5, BMP8B, BRD4, C22orf31,
C5AR2, CABP5, CACNA1B, CACNA1G, CADPS, CAPN11, CARD9, CASR, CCDC144A, CDH20, CDK12, CDK13, CDK5R2, CFHR4, CHD9, CHRNA4, CHRNB4, CLCNKB, CLDN14, CLTC, CNOT4, COX10, CPLANE2, CREBBP, CSNK1G1,
CYP2W1, CYTH3, DELEC1, DHX29, DHX34, DIAPH3, DKFZP434A062, DOCK9, DPYSL4, DRD2, DRD3, DST, DUSP7, DUX4L8, E2F2, EGFR, EIF4G2, ELF5, FARP2, FASTKD4, FAT1, FBXO38, FBXO46, FETUB, FLJ13224,
FOXD2, FOXI1, FUT5, GAN, GARNL3, GDAP1L1, GDF9, GOLGA8G, GOLGB1, GPR157, GPR45, GPR6, GPR75, GRIN2B, GRIN2C, H2BC13, HAND2, HCN2, HDLBP, HHLA1, HLA-DRB6, HOXA11, HS3ST3B1, HSPA4, HYDIN,
IDS, IFNA2, IGH, IL26, IMPG1, INPP4A, INPPL1, IST1, ITGB1, ITPKC, JAK3, JPH2, KCND3, KCNQ4, KHDC4, KIAA0408, KIDINS220, KIF17, KIFC3, KLHL29, KPNA6, KRT19P2, KSR1, LARP1, LCOR,
LHCGR, LIM2, LIMK1, LINC03124, LOC100130354, LOC100131532, LOC100508797, LOC646934, LOC729164, LOC79999, LRCH1, LRRN2, LSM14A, LZTS1, MACO1, MAFK, MAGEB3, MAGEC3, MAGEL2, MAPK1IP1L, MARK4, MAST2, MCC, MDM2, MEF2D,
MEGF8, MGAT3, MLXIP, MORC2, MPIG6B, MPL, MRM1, MROH9, MRTFA, MTMR3, MTNAP1, MUL1, MYEF2, MYH15, MYL7, NAA60, NCOR2, NDST1, NECTIN1, NEU2, NEUROG1, NF2, NHLH2, NIPBL, NKX2-5,
NPPB, NPY4R, NR4A1, NR5A1, NRG2, NTRK3, NYX, OPN1SW, OPRM1, OR3A2, OR7A10, OR7C1, OSBPL7, OTOF, PACS1, PAX3, PCDH11Y, PCDHA2, PCDHGA11, PDPK1, PDZD7, PHF20L1, PHLDA3, PHLDB1, PI4KB,
PICK1, PKD2L2, PLA2R1, PLXNA1, PML, POFUT2, POM121L2, POU6F1, PPARA, PPP2CB, PRDM16, PRDM9, PRMT8, PRSS12, PSMD5, PSORS1C1, PTPN21, RAB2A, RAB3GAP2, RAB7A, RAB9BP1, RBMY2FP, RELA, REN, RGS6,
RORB, RPS2, RRP1B, RTCA, RTEL1, RUNX2, RUSC2, S100A5, SACK1E, SAFB, SBSPON, SIX5, SLC18A3, SLC26A1, SLC4A5, SLC5A2, SLC67A1-AS, SLC9A7, SMARCC2, SMR3A, SMURF1, SNX29P2, SOCS1, SOS2, SPN,
SRCAP, SRF, SSTR5, STIM1, STK38, STX11, SUGP2, SYNJ2, SZT2, TAS2R14, TBR1, TCAF1, TCF20, TCL6, TEC, TECTA, TET3, THRA, TLE6, TLL2, TLX2, TMEM248, TRAP1, TRBV10-2, TRIM15,
TRPM3, TSC22D2, TSPAN9, TTC38, UBAP2L, ULBP1, UNC5C, VPS13B, VPS39, WHRN, WIPI2, WRNIP1, XCR1, ZBTB43, ZBTB7A, ZIC4, ZNF157, ZNF174, ZNF41, ZNF768, ZNF79, ZNF80, ZPR1P1, ZSCAN2, ZZEF1

Down-regulated or lower (300):
ABHD8, ACOT8, ACSM1, ACTG1, ADAM20, ADGRE3, AGBL5, AGRP, ARL3, ARR3, ATAD5, ATF1, ATP5PO, ATP6V0A2, AURKA, B9D1, BFSP1, BIRC5, BLOC1S1, BMP10, BNIP1, BORA, BRCA1, BTBD7, BUB1,
C13ORF41, C1QBP, CA5A, CACYBP, CAD, CAMK2A, CAMKK2, CANX, CASP3, CCDC57, CCHCR1, CCL16, CCNB1, CCNB2, CDC25C, CDC6, CDC7, CDK1, CEACAM3, CENPN, CEP250, CFAP74, CHMP2B, CIB2, CLOCK,
CNOT9, CNTRL, COG2, COL19A1, COLEC10, COQ6, COQ7, CRADD, CST8, CSTF1, CTPS2, CUL5, CUZD1, CZIB, DAB1, DHFR, DHODH, DHX35, DNA2, DNAJC9, DNPEP, DONSON, DSCC1, DSN1, DTL,
ECH1, EEF1A1, EEF1E1, EFCAB11, ELOVL6, ELP6, ENSA, ERAL1, ERCC6L, ERCC8, ERI2, ERO1B, ETAA1, EXO1, EXOSC2, FAABTP, FAM86C1P, FANCI, FBXL8, FBXO5, FGF6, FIRRM, G6PD, GCFC2, GCHFR,
GEMIN2, GGCX, GLMN, GPN3, GPR19, GPR50, GRTP1, GTF2A1, GTF2A2, GTSE1, H1-3, H2AC17, H2AX, H2BC3, H4C1, H4C2, H4C4, HEMK2, HJURP, HMGB1, HOXA4, HUS1, ICE2, IFT52, IFT56,
INCENP, ITGAE, KCNJ9, KDM4D, KIF15, KIF18A, KIF18B, KIF20B, KIF2C, KIF4A, KLHDC2, KRT36, KRT8, KRT81, KRTAP5-9, LILRA4, LINC00474, LIPA, LOC100130331, LOC100131825, LOC100287590, LPGAT1, LSM2, MAPKAPK5-AS1, MCMBP,
MED7, MELK, MICU1, MRE11, MRNIP, MRPL22, MRPS15, MRPS16, MTG1, MTMR8, MYNN, NCAPG, NCAPH, NDUFA2, NEK2, NELFE, NGLY1, NLE1, NMT1, NOCT, NOL12, NOS1, NR2C1, NSL1, NUDT2,
NUFIP1, NUP160, NUP37, NUP54, NUP85, OSER1, P2RY6, PARPBP, PCDHA5, PCDHGA9, PCIF1, PCNA, PDK3, PIGO, PKDREJ, PLK4, PLSCR1, POLE, POLR2H, POP4, POT1, PPP4R2, PRDX3, PREB, PRKAA2,
PSMA4, PSMC2, PSMC3IP, PSME2, PSPN, PTGES3, RAB28, RABIF, RAD51, RAD54L, RANBP1, RBM34, RECQL4, RFC2, RFC4, RNASEH2A, RPL21, RPL23A, RPL24, RPL27, RPL41, RPL7A, RPL9, RPLP1, RPN1,
RPS10, RPS12, RPS13, RPS14, RPS18, RPS20, RPS23, RPS24, RPS27, RPS27A, RPS29, RPS3A, RPS4X, RPSA, SARS2, SCCPDH, SCN5A, SDHB, SEC22A, SETD4, SHMT1, SHPK, SIRT5, SIVA1, SLC19A4P,
SLC68A1, SLC7A2, SNRPA1, SPACA1, SPAG5, SPC25, SRSF3, STMN1, STX7, SUMO2, SUZ12, TAAR3P, TAF5, TAF9B, TARBP2, TEX13B, THAP11, THAP7, THYN1, TIMELESS, TIMM10, TIMM8B, TIMP1, TKT, TMA7,
TOE1, TPT1, TSNAXIP1, TTC12, TTC27, TTK, TUBA1B, TXNDC9, UBA52, UBC, UBE2C, VIM, WDR5B, WRAP53, YJU2, ZCCHC4, ZKSCAN3, ZNF324B, ZNF335, ZNF614, ZP2, ZSCAN12, ZSWIM1, ZWILCH, ZWINT
